Gene set: BRD-K25737009_-666_HCC515_24.0_h_40.0_um
Species: Homo sapiens
Database: Harmonizome dataset LINCS L1000 CMAP Signatures of Differentially Expressed Genes for Small Molecules
Set type: small molecule perturbation
Association: gene-small molecule associations by differential expression of gene following small molecule perturbation
Measurement: gene expression by L1000 assay

Increased expression (181):
VEGFA, AARS1, AIM2, EDEM1, PCK2, TFG, IARS1, PJA2, CEBPG, NANS, YPEL5, SMOX, DUSP5, CTH, HSPA13, ARHGEF2, CA1, GOLT1B, PYCR1, HMOX1, SRPRA, NMRK1, ARFIP2, PRG2, MYDGF,
TNFRSF10B, FKBP11, DAD1, DDX10, MAP1LC3B, ATF3, GLRX, NRBF2, SPINT2, SLC31A2, ISG20, DNAJC3, BAG3, MAP1B, SERP1, NFIL3, TXNRD1, SEC61G, YARS1, ARCN1, MIR22HG, MANF, LARP6, PRKAR1A, WIPI1,
GFPT1, SEC22B, TREM1, KLF4, DHDDS, SEC31A, PDGFA, BASP1, ARL1, GRB10, ABHD4, TXNIP, SRP19, CDKN1A, S100P, RABAC1, ARF4, GOLGB1, GMPPA, ARFGAP3, HYOU1, HSP90B1, 1060P11.3, FICD, UPP1,
GARS1, WARS1, TSC22D3, NCF2, STX1A, RPL38, COPA, COL6A2, SAT1, RELB, CDA, PHLDA1, REEP5, COL6A1, EIF4EBP1, EIF2AK3, NUCB2, PPP1R11, TYMP, TMEM39A, PPP1R15A, SLC39A14, MARS1, SLC7A11, MMP1,
ATF4, BLVRB, ITCH, YIF1A, KDELR3, DUSP1, PGM3, SAR1A, NDEL1, CARS1, PLAU, CST1, TARS1, CAST, MED8, MAOA, ASNS, SEC13, SLC33A1, RBKS, CTSL, ATP2B1, SARS1, ALDH2, SEC23B,
KDELR2, PTX3, PRSS8, SDC4, JUN, MXI1, EIF5A, KIZ, RIOK3, KYNU, DDIT3, UCHL1, TPD52L2, FKBP14, CLIC4, ARMCX3, FOSL1, HSPA5, P4HA2, TRIB3, SEC61B, GFPT2, BHLHE40, RRBP1, CD55,
HSPA6, ELL2, SH3GLB1, TMEM214, DNAJB2, WDR45, CEMIP, HBEGF, NIT1, ACBD3, FOSL2, MICAL2, TPBG, SLC3A2, WFS1, DNAJB9, SRPRB, HERPUD1, YIPF2, UBR4, GADD45A, ILK, CD9, STT3A, IFRD1,
P2RX4, SEC24A, STC2, CRELD2, NRN1, COPB1

Decreased expression (296):
E2F8, FBXO5, NUP85, BUB1, C5, CDC25B, SOX2, FASN, PRKAR2B, HADH, PLK4, FGA, EXO1, LAMB1, CYP4B1, IGFBP7, HELLS, AURKB, RACGAP1, CCND3, CP, VRK1, TMSB15A, SPAG5, AEBP1,
RANBP1, PRPS2, PROS1, ANXA4, WT1, ALB, COL3A1, POLD1, MKI67, MYL9, PIK3R3, PRC1, DUT, CENPU, DDAH1, PTGDS, OIP5, NNMT, SKP2, CASP6, CCNE2, RFC3, TACC3, MUC1, GMNN,
DNMT1, LYPD1, SPC25, NCAPG2, ADD3, RAD51AP1, ASRGL1, PTGIS, PCLAF, KIF4A, NID1, HJURP, GUCY1A1, CLEC2B, THBS1, CCDC85B, ALDH1A1, FSTL1, CDKN2C, LBR, TRIM14, PRKDC, BUB1B, DTL, RFC5,
HEG1, NCAPH, NUSAP1, FAM111A, H2AZ1, PA2G4, CCNB1, ARHGDIB, ID1, NEIL3, APOH, NR2F1, FOXM1, HMMR, CENPF, ARL6IP1, KIF18B, PCNA, GTSE1, MCM4, CFI, BTBD3, NUP107, FRZB, NDC80,
MSH2, RPA1, TSPAN12, GINS2, IDH2, MXRA5, FBLN5, H2AX, TFAP2A, ADH1B, AGT, KIF11, HMGB2, SRSF3, NCAPG, CDCA3, FBLN1, CYP1B1, DLGAP5, TMPO, BIRC5, TOP2A, DSCC1, ASF1B, CHAF1A,
CDC7, ISYNA1, RRM2, TK1, FGB, SHCBP1, CDC25A, DCK, RAD54B, NEDD9, MEIS2, FANCI, CPNE3, RAD51, CALD1, DBF4, MTHFD1, ASPM, MCAM, MELK, CCL2, CDCA8, TROAP, UBE2S, FANCL,
CSE1L, ZCCHC24, LUM, LY6E, DNA2, MCUB, SUV39H1, MCM2, TYMS, C7, UBR7, SNRNP25, KIF23, AURKA, LAMP5, TTR, PIMREG, ATAD2, MMP7, C1S, CENPE, NME4, GINS1, ORC6, ZWINT,
KIF14, SUMO2, EFEMP1, DKK3, TMEM97, F2R, MCM10, TTK, SMC1A, NMU, LIG1, PTN, LMNB1, SRSF7, NUP210, BARD1, CEBPD, SMC4, GALNT2, TPX2, MCM7, CDC45, SMARCE1, RARRES2, CD44,
HNRNPD, WEE1, LAPTM4B, TRIP13, ITM2A, MYH10, UXS1, NAE1, SPON1, HES1, C1R, VCAN, PRIM1, CDK2, H4C3, MARCKSL1, PLK1, CCND1, SPDEF, TUBB, MCM5, TIMELESS, TSPAN8, CSRP2, MYBL2,
TAGLN, ID2, MCM6, STIL, H2AZ2, HMGB1, NAP1L1, PRSS23, FGL1, HMG20B, CDK1, FEN1, NEMP1, ESPL1, MAD2L1, RRM1, KPNA2, MCM3, NEK2, TOB1, NCAPD2, PLAAT4, LOC100505650, C3, CCNB2,
FGFR3, PEG10, CPE, SCARB1, S100A4, PBK, GAS1, CEP55, FAT1, PVALB, TMEM14A, TFRC, ICMT, CCNF, NASP, FJX1, PBX1, DHFR, EMP2, NR2F2, KIF20A, SEPTIN11, LGALS3BP, CD320, CENPA,
RBP1, GPNMB, SNX10, B3GNT1, RFC2, EZH2, LBH, MYCBP, CCNA2, DDX11, KIF15, DDX39A, UNG, LHFPL6, TMEM109, STMN1, RFC4, BRCA1, CDC6, NCAPD3, CDT1
